Organism: Homo sapiens
Source: Harmonizome dataset LINCS L1000 CMAP Signatures of Differentially Expressed Genes for Small Molecules
Set type: small molecule perturbation
Association: gene-small molecule associations by differential expression of gene following small molecule perturbation
Measurement: gene expression by L1000 assay

Increased expression (69):
- 1060P11.3
- ABCG2 (ATP binding cassette subfamily G member 2 (JR blood group))
- APOBEC3B (apolipoprotein B mRNA editing enzyme catalytic subunit 3B)
- C3AR1 (complement C3a receptor 1)
- CBR3 (carbonyl reductase 3)
- CCL20 (C-C motif chemokine ligand 20)
- CFB (complement factor B)
- CLDN10 (claudin 10)
- CXCL1 (C-X-C motif chemokine ligand 1)
- CXCL10 (C-X-C motif chemokine ligand 10)
- CXCL11 (C-X-C motif chemokine ligand 11)
- CYP1B1 (cytochrome P450 family 1 subfamily B member 1)
- DACH1 (dachshund family transcription factor 1)
- DDIT3 (DNA damage inducible transcript 3)
- DDIT4 (DNA damage inducible transcript 4)
- DNAJB1 (DnaJ heat shock protein family (Hsp40) member B1)
- DNAJC12 (DnaJ heat shock protein family (Hsp40) member C12)
- EAF2 (ELL associated factor 2)
- EPB41L3 (erythrocyte membrane protein band 4.1 like 3)
- FGF13 (fibroblast growth factor 13)
- FMO1 (flavin containing dimethylaniline monoxygenase 1)
- GDF15 (growth differentiation factor 15)
- GLRX (glutaredoxin)
- GRIA2 (glutamate ionotropic receptor AMPA type subunit 2)
- HMOX1 (heme oxygenase 1)
- HSPA6 (heat shock protein family A (Hsp70) member 6)
- HSPB8 (heat shock protein family B (small) member 8)
- IDO1 (indoleamine 2,3-dioxygenase 1)
- IER3 (immediate early response 3)
- ITGA4 (integrin subunit alpha 4)
- KRT23 (keratin 23)
- KRT81 (keratin 81)
- LXN (latexin)
- MAN1A1 (mannosidase alpha class 1A member 1)
- MAP7 (microtubule associated protein 7)
- MNDA (myeloid cell nuclear differentiation antigen)
- NEFH (neurofilament heavy chain)
- NEFL (neurofilament light chain)
- OSBPL10 (oxysterol binding protein like 10)
- PDE4B (phosphodiesterase 4B)
- PDZK1IP1 (PDZK1 interacting protein 1)
- PLCB1 (phospholipase C beta 1)
- PLIN2 (perilipin 2)
- PPM1H (protein phosphatase, Mg2+/Mn2+ dependent 1H)
- PRAME (PRAME nuclear receptor transcriptional regulator)
- PRKACB (protein kinase cAMP-activated catalytic subunit beta)
- QPCT (glutaminyl-peptide cyclotransferase)
- RARRES1 (retinoic acid receptor responder 1)
- RFX5 (regulatory factor X5)
- RNASE6 (ribonuclease A family member 6)
- SAT1 (spermidine/spermine N1-acetyltransferase 1)
- SCGB1D2 (secretoglobin family 1D member 2)
- SERPINA3 (serpin family A member 3)
- SLC15A2 (solute carrier family 15 member 2)
- SOD2 (superoxide dismutase 2)
- SOX9 (SRY-box transcription factor 9)
- STMN2 (stathmin 2)
- STS (steroid sulfatase)
- SYT1 (synaptotagmin 1)
- TGFA (transforming growth factor alpha)
- TLR4 (toll like receptor 4)
- TM4SF1 (transmembrane 4 L six family member 1)
- TMEM176A (transmembrane protein 176A)
- TMEM176B (transmembrane protein 176B)
- TNFAIP3 (TNF alpha induced protein 3)
- TSPAN8 (tetraspanin 8)
- VNN1 (vanin 1)
- WFDC1 (WAP four-disulfide core domain 1)
- ZMYND8 (zinc finger MYND-type containing 8)

Decreased expression (19):
- CA12 (carbonic anhydrase 12)
- COL5A1 (collagen type V alpha 1 chain)
- COL6A1 (collagen type VI alpha 1 chain)
- CPNE3 (copine 3)
- EFEMP1 (EGF-like fibulin extracellular matrix protein 1)
- HNRNPH1 (heterogeneous nuclear ribonucleoprotein H1)
- IFI6 (interferon alpha inducible protein 6)
- ISG15 (ISG15 ubiquitin like modifier)
- KRT17 (keratin 17)
- MX2 (MX dynamin like GTPase 2)
- N4BP2L2 (NEDD4 binding protein 2 like 2)
- NAT1 (N-acetyltransferase 1)
- PLEKHM1 (pleckstrin homology and RUN domain containing M1)
- PRKCD (protein kinase C delta)
- RRS1 (regulator of ribosome synthesis 1)
- SFTPC (surfactant protein C)
- SLC26A3 (solute carrier family 26 member 3)
- SNX7 (sorting nexin 7)
- TIMP3 (TIMP metallopeptidase inhibitor 3)

Set: BRD-K00007652_-666_MCF7_6.0_h_10.0_um
